Genes Changed In Pons Of YAC84Q Tg(hATXN3) Mice GSE117605
Homo sapiens, Enrichr library HDSigDB Human 2021

Study: GSE117605
Set type: gene signatures collected for Huntington's disease research
Resource: https://www.hdinhd.org/

Genes (1618):
FGF10 UBN2 SLURP1 DNAJC24 HBA2 RGCC MAP3K7CL MARF1 SCN2B GFY CEP20 CD180 BMI1 CDK12 NFAT5 UBE2E1 AJAP1 ARFGEF3 MFAP4 APOO IL33 EIF4EBP1 OGN NR4A2 TP53BP2
GNAI1 NDUFB8 ZFHX4 MMACHC GPRIN3 PLAC9 ADH1C GSTA2 CXCR2 LCP2 PRELID1 LSM7 TBCK PLCB4 HS3ST3B1 CD300LD SEC11C MYCT1 ATP5IF1 CARHSP1 CENPI HCFC1R1 STAC IFITM1 PPP1R3E
COL28A1 KCNG1 SPATA33 PCDH11X ASXL3 LAMTOR5 LMO2 PCDHB11 PCDH11Y MAL PODXL FAT2 GPR151 CAPS2 CNKSR3 PTPRQ THEM4 CDH12 SLITRK3 TAF10 SLC5A12 CCNK RTL8B P2RX7 ARC
CTNND2 RGS1 SMAP1 CHGA SPATA9 CNOT3 MRPL54 CST3 EPAS1 APPL2 SCML2 E2F2 SCG5 KNL1 CYP24A1 PPFIA2 SASS6 ZCRB1 ZNF652 FEM1A IGFLR1 MS4A4E ARID1A CCER2 DUSP3
TXLNG BLOC1S4 BRI3 RRAS ANKRD17 FASLG GYPB SEC24B PERP IFIT3 PCLO HMGCS1 HIF1A EDF1 RING1 EXOC4 SNTG1 RIMS2 XKR6 LIN28A DYNLL1 NUP188 OPRM1 CAT OPTC
CFP ZBED6 PCDHB13 RPLP2 CLOCK ALAS1 GDE1 GFRA2 PDGFA GPX3 MYH7 DOCK11 NENF PAX8 CAPN15 ADH1B APBB2 COPS9 PAPOLA ZMAT1 PPIE CBR1 TRPM6 CMTM5 CMTM7
GNG3 LIX1L ANGPT4 MAML2 PMS1 PLA2G5 DDX3X CHIC1 IL36G FUT9 GSTA1 SLFN12 MCIDAS ZDHHC22 ALKBH6 ASAP2 KCNH7 RPL18A MAPK6 BBLN LIMD2 PSG4 ZNF708 CNTN6 SMPDL3B
SIGLECL1 TLCD2 GAS1 ZC3H14 ZMIZ1 SLC7A15P NDUFAF4 PCDHB7 FMC1-LUC7L2 IQCJ NAALADL2 CCL13 ZDHHC21 H2AC19 MEGF8 RAPSN PRRC2C UTS2B USP2 CCDC183 AKIRIN2 CBX7 CYSTM1 EFCAB5 ZBTB8B
DUSP10 GNAS ZFAND5 XKR4 DESI1 HMX2 BOD1L1 PSMC3IP NRG3 RAB5A LCTL PPA2 CNTN5 RAB5IF GSTA5 SLC4A2 LSM1 TNFSF9 RERE STARD6 GLI2 PCDHGB1 UBC PCLAF TRIM59
ZNF746 FAT4 SBK3 SERPINB1 OPN4 H2BC6 ANKRD12 CHN2 EXOC6 ANKEF1 NT5C POLQ NDUFA12 SOX18 TMEM170A KLK6 DTNB MEST RPL17 BMPR2 SLC22A8 FAM221B ZNF804B RPS19BP1 RARA
ANO3 CD248 COCH SIGLEC24P RIF1 MED21 CHCHD5 VIP VPS25 ANKRD13A CEP350 SMIM29 ZNF638 CDKAL1 NPPC SP140 ARHGAP10 GRN NDST4 SLC60A2 RBM4 RUNX1T1 MRPL15 PTGFRN ZNF483
NF1 XKRX FOXF2 RPP40 LIN7A ONECUT2 PPBP LRRC39 KLF13 NEFH DEXI NCOR2 ATAT1 TSPAN15 GRIN2A FAM135A BTBD16 ITPR1 WFIKKN1 NRXN3 ARHGAP6 WDCP CEP162 BNC2 NASP
CCL11 ID3 TMEM258 HOXC5 NUFIP2 TCEA3 RNF43 NPY4R2 FMN1 DCDC2B SACK1G NSMCE4A MRPS2 POM121 H2BC5 PTPN22 ZNF728 ATG10 NEUROD1 ATAD2B TNFRSF13C SNCG BLOC1S1 PCDHA6 TAP2
DR1 ZNF362 NETO2 SYT10 PAM CBLL2 TP63 TRPV3 NXT1 ZFP2 MT-CO2 JMJD1C ISCU HSD17B2 NCOA6 KLHL28 GABBR2 CCDC15 NEFM ERC2 PRADC1 TRIM56 CNTN4 LY6G6F RLN3
FILIP1L TH FZD3 MMRN1 IL18BP GCM1 SLC26A3 PTCHD1 PRR23A DCXR SI STAG1 NDUFAB1 HYKK P4HA3 CHP2 SPATA7 VMAC PPARGC1A ZNF117 TEX15 IGFBP7 SHANK1 G6PC3 GABRA6
COQ4 TMEM160 SELENOV PCP2 UCHL5 MTRFR H2BC10 RWDD1 BCL2L15 PYY3 ITPRIPL1 GIGYF2 VSIG8 SLC26A1 RANBP9 CCDC169 SPATA31F3 ARL10 ZNF490 SERF1B BPTF GPR139 PALM2AKAP2 VPS13B DCC
ATP1B3 RPL28 MYH11 DMRTA1 INO80D RBM14 TAC3 C1QL1 IFT43 SMPX GAS2L3 LY96 SMARCA1 RHPN2P1 CEACAM5 CLTC SNAPC3 IRAK1BP1 CDCA4 SNAP91 CATSPERZ RGS5 CREG1 BMP2K RPS5
LAMP2 COX5A CEACAM6 LINGO2 TNS3 COX7C NIPBL PKP2 FAM89B TMEM150B CA7 NTSR1 TRIM7 RPL32 SYNE2 PRIMA1 ANKRD34B SAG PIEZO2 GPR4 TACR1 MSH5 ZNF488 YPEL3 CPXM2
PTGDS SAP130 RTN4R ZMYM2 SPATA31F1 KLHL21 PSG7 EP300 OTUD7B CARMIL1 MYBPC3 ELL3 NME1 PTPRD PRR23B ST6GALNAC2 ARHGDIG FOXO4 H2BC21 OSCAR S100A11 PCBP3 ATP5MK H1-3 GABRD
CNKSR2 CABYR ZNF136 LRRC19 LEO1 GNAZ KLF12 PLA2G12A PLIN4 TRPV4 GALNT2 ZNF90 CD28 AKAP9 OPN3 DPYSL2 CCDC146 HTR2B FBXO4 CCDC74B HOXB7 NT5DC2 LXN FGD4 PIK3R5
ALG3 GRINA PRDM8 NFKBIB PCM1 TANC2 FAM193A SHISAL2B AGBL1 SS18L2 MT-ND6 ELOF1 FBXL19 PLAGL1 PSMG4 ARL6 ALK ANKRD34C GLI3 NDUFB7 OSGIN1 COX7A2P2 SMOC1 SLC38A6 MPP2
ZKSCAN1 ENDOG SORBS2 MKI67 ZNF644 CCDC3 DNAJC21 CHDH CNOT12 ZFYVE1 CLDN4 WIPF3 CAMK2N2 DNAJC4 CORO6 IER5L UIMC1 ARID2 TIPIN TYMS RPL27 HGS PITPNB ADAMTS6 WNT10A
CCK ZSCAN10 CPA6 ASTE1 DUT LST1 UBALD1 SLCO1B1 COX7A2 CFAP69 TMEM35B ELK4 CAMTA1 POLR2I RPL14 DGKH LRCH4 FAM177A1 ORMDL2 SERF1A CITED1 RAD9B AMD1 PHF14 TAX1BP1
GSTM1 MAMLD1 ATF2 WDFY1 CFB ST3GAL6 APRT GJA1 RTL8C CACNA1F RPRD2 ZNF382 PIK3C2A TRPM1 GTF3A FBXL16 TRIR IL17RB TYMP ZNF208 CACNG3 DCTD MUCL3 GRP CENPX
RPL31 ZNF718 GEMIN7 SH3RF3 CALR4P ELAVL4 YAP1 SLC45A3 STRN3 ALMS1 RTL8A ZGPAT DNTTIP2 RRBP1 RBM33 VAT1 IRF9 MED29 GNAT1 H3C14 DMRTC1B FCGR2C UNC13D SIGLEC6 TM4SF20
HRCT1 TRMT1L KIF24 NXPE2 TRA2A HPCAL1 THEMIS FGD3 OR51E1 HROB PROB1 LAMA4 PTCHD4 SLC35F4 EPHA6 LRBA DMD SEMA6A EBF1 PSMA2 DPF1 ENG IL16 GSTM5 LBHD1
NRN1L UXS1 LENG9 GYPA TCP11L1 PRDM9 PACC1 HMGB1 DDTL YBX3 TAS1R3 CSMD3 CRYAA BSN DYNLT5 LRRC75A CARD19 FGFR3 RPL27A MMP13 PRICKLE4 TOMM6 PSG1 GNG13 PNPLA2
GNAI2 RGS19 CREB3L1 BEX1 TASL CYB5D1 ALAS2 PCDHGB8P MUC6 R3HDM2 FOXP2 PSG6 METTL21C ACADM EXPH5 ARL8B MYL9 ANKDD1B SLC30A8 P2RY14 SYCP2 IL2 BMP7 PNO1 F2RL2
TPT1 POC1B-GALNT4 LETM2 TAOK1 KRT28 FTH1 MPP4 MT-ND3 KCNH5 GUCY1A2 GYPE SERPINA10 IFITM2 FCGR2A OR52W1 SIGLEC1 GLRX5 KHNYN H2AC20 NDUFS7 RUNX2 SLC13A1 ENC1 TEDDM1 STX19
ZNF385B RCC1 INKA1 DDI1 MAGEB16 CTHRC1 HIVEP3 ARHGEF33 GSTA3 MAP1B TMPRSS11D NDST3 RAD52 CISD1 RBM38 ZNF711 H2AC18 RBM14-RBM4 CCDC74A MED26 SP140L PRR23C NDUFV3 DNAH11 PDAP1
DPM3 GABRG3 HECW1 CIRBP ANKRD29 MNDA CRYAB CYTH1 SELPLG TRMT112 GSTP1 MYLK4 CEP112 FKBP9 CDKL5 RTRAF CSMD1 TRIM40 POLR2C RAB4A QSER1 HSD3B2 MDGA2 MTERF3 ANTKMT
RGS14 SLCO1B3 CEACAM1 DIAPH3 ZNF267 SST NPY5R ERC1 TENM4 PDK4 MGMT H3C15 ATG12 PTRHD1 FXYD7 NPAS2 ESRP1 GRIK2 BASP1 POP7 TIMM10 CD300E LYRM1 ATP11C ATP5PD
POU6F2 UQCRB SF3B6 GALNT6 IFI35 ZNF865 CDKN1B HOXB4 ZBTB6 BOLA3 ZNF91 SAP30L CCDC66 INSL5 TFAP2A SP100 GSTM2 ORC6 EVI2B DLX3 PCDHA9 KLHL17 SELENOM NOP10 FOXC1
MT1X IQCK ABHD14A APOC1 ANXA3 PTGES3 ZNF771 PDCD11 ZNF729 YLPM1 PSG3 C1QL4 PROSER1 TGFA PLXNB3 RNF111 UBA52 COMTD1 SLC6A20 PAIP2 GLCCI1 KANSL1L GABRR2 SUMO3 UPF3B
ZNF880 ADGRV1 EDA2R DMRTC1 GPC6 ZNF732 MPC2 LRRIQ1 DLX6 IFITM3 QTRT2 S100A8 HSD3B1 JUN SUMO2 SLC8A1 IL12RB1 RORB PPP1R1A ZDBF2 KRTCAP2 SPACA6 PCDHGA6 FOXD1 TSR3
VSTM4 GCNT7 ZNF418 IDH3G ARGLU1 SULT1A4 PLEKHN1 SLC27A6 CD79A VEGFB RPL4 R3HDM1 DCST1 SPTA1 NAB1 NIPAL3 ZFP37 PABPC1L VGLL4 FAM120C UQCRQ DST BICD1 CEP295NL TTN
ZNF235 TMC3 CSNK2B NSG2 ONECUT1 VPS37A ARPP21 EMX1 UBE2E3 EFS EIF5B POLR1G CD33 KCNIP3 ASCC3 COMMD3-BMI1 CRTAM NBEAL1 FAU PCDHB8 GNG5B KLF2 ZFP36L2 LRRC17 TMEM82
ITGB3 MTX1 MRPS6 PHYKPL CFAP46 MICALL2 CD209 PPDPF POM121C KLF3 LIN7B ETAA1 SFR1 RPGRIP1 STK32A CREBBP CENATAC SRGAP1 CCL8 RAB27A EFNA1 CMAHP MRPL34 SCX UPF2
THOC7 NDST2 RBIS HACD1 TJP3 PHF6 MALL PDIA4 TTC9B RPP21 ZNF580 NDUFC1 THBS3 ANXA11 FGFBP3 UBE2I SH3BGRL3 DUOXA1 RDH5 GADD45GIP1 SLC2A9 C2CD4D SLFN12L PIBF1 TBC1D19
GLT1D1 ZNF398 MRPL30 SETD2 H1-4 PLPP4 RPL13 FCRL6 CFAP300 PYY IFT70A CD24 NAT8B WHAMM ZFAND6 TRIOBP CCDC171 BAMBI YIF1B EYA4 APOA1 LZTS2 H2BC7 POU3F4 TMC6
NAALAD2 MCMBP ZC3H6 NPTX1 PCBD2 FRAT1 BAZ2B IFT20 FER CENPF APEX2 PSG8 SYN3 FA2H SNX3 RPL21 TPGS1 GATAD2B QKI SMAD4 FXYD2 QRICH1 EVA1B ARHGEF39 SNX11
GLIPR1 ACY3 DDX60 CEP290 ACOT13 POM121B EFNA2 DKK1 CBLN3 SERPINA7 ZGRF1 HIP1R TIMM8B PDE5A NEXN H2AC4 GINS2 TPT1P8 HAS2 UCHL3 ADGRL4 ZNF407 FAR2 USF3 GIN1
KMT2C ADSS1 NDNF SNAI2 FOXP1 TMEM60 ZNF182 SLAMF7 IRF6 FXYD1 ENTR1 MRPS15 ZBTB20 MBD5 PCGF6 ABI3BP PMP22 GDF10 FHL2 ITGBL1 SRSF5 GAL KLHL10 NR2F1 GOLM2
ABRA ZNF804A ZNF280C PLEC FGFR4 CIAO2B CATSPERE HHIPL1 H2BC11 KMT5A LYZ PRXL2A ASH1L GABRB1 DAP SPDYA CEP76 MAST4 HIGD1B RASL10A HNF1B AOC3 FAM135B ANKIB1 DARS1
SATB2 ONECUT3 PAX5 RPL37 CRIP3 SH2D3C NMRK1 FIGN PRR36 NABP2 VKORC1 IFITM10 CALB1 GOLGB1 RHPN2 CENPV DERL3 RAD50 IL20RB MALSU1 RPS27L NAA38 SULT1A1 PAPOLB LY86
RTCA FRAT2 SLC35A1 GALNT4 PWP2 SPAG8 CCND3 PLP1 FXYD5 SCAPER SPA17 DCAKD CRIPT SULT1A3 ALDH1A1 CEP85L GFRA4 CTXN3 MT2A USH2A CCDC59 GPR88 STAP2 HMGA1 SYN1
CHERP POU3F2 SELP ADNP AKAP5 DENND2B SERPIND1 NPY GALK1 CEACAM7 PLD6 LPP MMP12 PCGF1 PILRB NTAN1 CCDC121 LSM2 ZNF600 CORIN C5AR1 STX11 CFAP126 SWT1 SSTR1
TMED3 PTBP2 LAMTOR3 COX8A EFNB3 ERI1 SDCBP2 H2AC8 ACTA2 DHRS3 DMXL2 STK3 NDUFA6 NUP98 GPR171 KHDRBS3 KCNA2 ARHGEF18 DGKA SH2B3 REEP6 ATN1 GPR82 HOXB6 FOXQ1
PARP2 TFG NPAS3 TM2D1 LRRC7 CLEC2L SACK1B CRAT TLCD3A METTL27 DALRD3 DEPDC1B ELP3 SAP25 SCMH1 TMPRSS5 EIF4EBP2 GRPR GRK1 GLIS1 MFAP3 SEC24A MT-CYB ATAD2 CALCA
ADH1A CPOX TOX2 NTSR2 POGZ LNPEP PPP3R2 MS4A6E PSMC4 FMC1 MCC B3GNT5 MRPL53 GPR183 PBDC1 RPL10A CEACAM21 GALNT10 GJB2 DMRT3 MS4A4A CD300LF SLAIN1 RAMP2 PXDN
NRK HES3 MUSTN1 CRLS1 PGLYRP1 NUP214 COX7B CAMK4 HOXB5 OMD FAM178B OLFML2A CASKIN2 CHCHD10 MT-ND2 SULT1A2 SHC3 CCSER1 ALG11 DCDC2C PRL RPL19 HSPB1 TG COX20
CDK2AP2 RBM12B WASL TMEM108 PALMD GJB6 SLC13A5 ZFHX3 TTC39DP CCL27 NRG1 HS3ST3A1 CPA4 DDX3Y CDH3 GP1BB PF4V1 MEGF11 UBE3D H2BC13 EPB41L5 MGP SSC5D BAZ1A SMC3
AXIN2 FLI1 ID1 B3GALNT2 TRNP1 ZNF726 H2BC4 NCAPG CCDC18 EEF1AKMT1 TMEM254 VCAN NFIA IL18 DYNLRB1 RFX7 CIBAR2 MED30 CREB5 RTP3 NEDD8 NPY4R CCHCR1 AIG1 COL11A2
REV3L TMA7B NUP43 WNK1 ZNF800 PSG9 DZIP1 PRR15L INKA2 GPR75 CD82 TAGLN2 KCNJ16 LY6G6E BRCA2 PDE6A ANGPT1 BRWD3 SLC29A3 MSRA PLA2R1 NEB FAT3 PDS5A SEPTIN1
CSNK2A2IP PABPC5 CKAP2L PRKDC NAV2 MTA2 UBB GREB1 MORC2 IL12A VASH1 KLF5 C8G CFAP47 GAB3 CORO1B GNG5 TMEM79 NEUROD2 OTOS CLDN8 SFRP5 RP9 MEIOSIN FCGR2B
MT-ND5 SFT2D2 TMA7 USP50 SLC5A4 ZNF107 RALGAPA1 SRGN DPCD SOST KLHL35 ZNF716 KCTD14 SOCS7 TCF7 MAN1B1 WDR44 H3C13 BHLHA15 SLCO6A1 NDUFS8 CES2 BEX2 WBP1 SPINT2
IGSF9B PCDHA8 CARTPT PXK SGCD TTC21A DYNLL2 SYNE1 ICAM5 RCCD1 MLIP MRTFB SHQ1 ATXN2 CDR1 NPAT TMSB10 KTN1 NDUFAF2 CENPU COX6C CMYA5 HCN1 CALD1 ZIC5
TBXA2R PF4 NCAM1 PDE8A EMCN HDAC9 EPYC HSPA1L PPARGC1B TSPAN18 ERBIN RASGEF1B MPIG6B GCHFR HIPK2 PLSCR1 PLEKHA5 XPA FUS RNF126 ADHFE1 CNOT4 RPS20 SLC35G2 APC
SPATA31F2P CPB1 TMEM74 HINT1 GAMT BCL2L14 GLIS3 C1QTNF2 LRRC43 FAM50A MMAA SRPX PDCD5 AFF2 CD68 CNPY1 TSPEAR SP2 HELZ EPSTI1 SCAND1 CTNNA3 FAM186A LRTM1 ERFE
HOXA5 SACK1D MARCHF11 SVEP1 PDE6H ZNF292 POLR2A FOXJ3 PFDN5 PPP1R17 GTPBP2 PLCB1 FDX2 PENK RAPH1 PDZD9 PLPP3 AIF1 METTL23 RPL36 CXCR1 ZNF493 TMEM45A CBFA2T3 HYPK
RINL RNF180 FN1 OCSTAMP TEX47 DDX59 ZNF784 BARHL2 BICRA ELMOD1 IDUA CDK6 NTM ALKBH7 SRM EPHX4 PRDM5 COL9A2 CISD3 ZNF750 NDUFAF6 ARG2 SLCO1B7 NUDT21 EIF3K
TENT2 COA3 LRCH3 MT-ND4L CAPZB ZFR SELENOF PTN LRRC18 OLFM1 HSPB7 MOAP1 FSTL4 TMEM154 PCDHA7 ETHE1 AGPAT2 MORN2 EZHIP ZNF511 METTL21EP OVOL1 GSDMA CAAP1 NLGN1
CCDC38 FAM107A NAT8 ERCC1 FAM227B MRPS24 KMT2E SEPTIN2 HERPUD2 ZNF99 CYBB ABCC9 LYSMD2 OSMR NRXN1 IMP3 PCDHB12 HSPB6 DHTKD1 B9D2 PDE6G FYB2 H2BC8 ZNF333 HBA1
ZFP14 POU4F1 ACD REV1 VAX2 RIC8B ELOB PRDM7 TREX1 DDT CBLL1 HLX WDR89 TRPC6 SNX16 TET2 TZMP1 CCDC28B FUT8 LTBP2 HIF3A DCTPP1 CCNB1 TMEM158 GRIN2B
ADCY6 PYHIN1 IFT70B HTR2A IGF2BP3 TMCC3 MS4A6A ZNF595 OLIG2 UQCR10 RPUSD1 PRPF40A FBRSL1 COX6A1 PP2D1 ANGPTL3 PCDHGA7 TAF9
